Gene list: CPC018 MCF7 6H-arp 101-10.0
Species: Homo sapiens
Database: Enrichr library LINCS L1000 Chem Pert
Set type: genes differentially expressed after treatment with a drug or compound
Resource: https://clue.io/

Up-regulated or higher (71):
- AASS (aminoadipate-semialdehyde synthase)
- ABCA4 (ATP binding cassette subfamily A member 4)
- ACE2 (angiotensin converting enzyme 2)
- ACVR1 (activin A receptor type 1)
- ADH5 (alcohol dehydrogenase 5 (class III), chi polypeptide)
- AGL (amylo-alpha-1,6-glucosidase and 4-alpha-glucanotransferase)
- AKR1C1 (aldo-keto reductase family 1 member C1)
- ANO10 (anoctamin 10)
- APBA1 (amyloid beta precursor protein binding family A member 1)
- APC (APC regulator of Wnt signaling pathway)
- APC2 (APC regulator of Wnt signaling pathway 2)
- APIP (APAF1 interacting protein)
- APOE (apolipoprotein E)
- ARHGAP22 (Rho GTPase activating protein 22)
- ARHGAP35 (Rho GTPase activating protein 35)
- BIRC2 (baculoviral IAP repeat containing 2)
- BRAP (BRCA1 associated protein)
- BRCA1 (BRCA1 DNA repair associated)
- BZW1 (basic leucine zipper and W2 domains 1)
- C19orf53 (chromosome 19 open reading frame 53)
- C1orf35 (chromosome 1 open reading frame 35)
- C6orf62 (chromosome 6 open reading frame 62)
- CD300A (CD300a molecule)
- CD55 (CD55 molecule (Cromer blood group))
- CDC42EP1 (CDC42 effector protein 1)
- CDHR1 (cadherin related family member 1)
- CEP76 (centrosomal protein 76)
- CLEC4A (C-type lectin domain family 4 member A)
- CLTA (clathrin light chain A)
- COLGALT2 (collagen beta(1-O)galactosyltransferase 2)
- CPD (carboxypeptidase D)
- DCK (deoxycytidine kinase)
- DHRS12 (dehydrogenase/reductase 12)
- DNAH3 (dynein axonemal heavy chain 3)
- ECEL1 (endothelin converting enzyme like 1)
- EPOR (erythropoietin receptor)
- ERAL1 (Era like 12S mitochondrial rRNA chaperone 1)
- FAIM (Fas apoptotic inhibitory molecule)
- FAM53B (family with sequence similarity 53 member B)
- FBXL6 (F-box and leucine rich repeat protein 6)
- FCGR3B (Fc gamma receptor IIIb)
- FLJ42627 (uncharacterized LOC645644)
- FRZB (frizzled related protein)
- GADD45B (growth arrest and DNA damage inducible beta)
- GHR (growth hormone receptor)
- GP6 (glycoprotein VI platelet)
- GRN (granulin precursor)
- GTF2H3 (general transcription factor IIH subunit 3)
- H2BC8 (H2B clustered histone 8)
- HLA-DOA (major histocompatibility complex, class II, DO alpha)
- HNRNPL (heterogeneous nuclear ribonucleoprotein L)
- IDE (insulin degrading enzyme)
- KCNJ12 (potassium inwardly rectifying channel subfamily J member 12)
- KXD1 (KxDL motif containing 1)
- MPC2 (mitochondrial pyruvate carrier 2)
- NKAPD1 (NKAP domain containing 1)
- NOTCH1 (notch receptor 1)
- PAX4 (paired box 4)
- PLCE1 (phospholipase C epsilon 1)
- PSMB4 (proteasome 20S subunit beta 4)
- PTK2B (protein tyrosine kinase 2 beta)
- RFX5 (regulatory factor X5)
- SGF29 (SAGA complex associated factor 29)
- SLC27A3 (solute carrier family 27 member 3)
- SLC29A1 (solute carrier family 29 member 1 (Augustine blood group))
- SRC (SRC proto-oncogene, non-receptor tyrosine kinase)
- STIMATE (STIM activating enhancer)
- TANK (TRAF family member associated NFKB activator)
- TCP11L1 (t-complex 11 like 1)
- TLCD3A (TLC domain containing 3A)
- TMEM258 (transmembrane protein 258)

Down-regulated or lower (30):
- ACOX1 (acyl-CoA oxidase 1)
- ZNHIT3 (zinc finger HIT-type containing 3)
- CROCCP3 (CROCC pseudogene 3)
- HROB (homologous recombination factor with OB-fold)
- CAPRIN1 (cell cycle associated protein 1)
- DAXX (death domain associated protein)
- MTCL1 (microtubule crosslinking factor 1)
- RPN1 (ribophorin I)
- TM4SF1 (transmembrane 4 L six family member 1)
- BAHCC1 (BAH domain and coiled-coil containing 1)
- ATP5MJ (ATP synthase membrane subunit j)
- LIPA (lipase A, lysosomal acid type)
- CACNA1I (calcium voltage-gated channel subunit alpha1 I)
- PRUNE1 (prune exopolyphosphatase 1)
- CHIC2 (cysteine rich hydrophobic domain 2)
- GLO1 (glyoxalase I)
- FERMT2 (FERM domain containing kindlin 2)
- EID1 (EP300 interacting inhibitor of differentiation 1)
- KIF14 (kinesin family member 14)
- ARHGAP25 (Rho GTPase activating protein 25)
- ARHGEF10 (Rho guanine nucleotide exchange factor 10)
- NOP14-AS1 (NOP14 antisense RNA 1)
- ZNF783 (zinc finger protein 783)
- EGFR (epidermal growth factor receptor)
- NALF2 (NALCN channel auxiliary factor 2)
- GATA1 (GATA binding protein 1)
- KRIT1 (KRIT1 ankyrin repeat containing)
- IGHM (immunoglobulin heavy constant mu)
- MYL9 (myosin light chain 9)
- ZNHIT6 (zinc finger HIT-type containing 6)
